# PRM1

Organism: Homo sapiens
Source: Harmonizome dataset CM4AI KOLF21J CRISPRi Gene Perturbation Atlas
Set type: gene perturbation
Association: gene-gene perturbation associations by differential expression of gene A following perturbation of gene B
Measurement: gene expression by RNA-seq

protamine 1.  (NCBI Entrez Gene Database, 5619)

Increased expression (267):
CRYGN, CYP26C1, CCDC13, ITK, TFEC, OLFML3, CELA2A, CPA3, PSKH2, PXDC1, TTR, LRRC61, ARHGDIB, PRSS50, GMNC, RGPD3, CLCF1, ASPA, NLRP7, SLC25A45, SGPP2, MSANTD1, TRIM15, CALML5, NBPF14,
IRAG2, CLEC4A, HPSE, SPATA46, IP6K3, PHF24, PKIA, DSG3, FOXR1, LYVE1, UCP3, CHCT1, GFAP, CPHXL2, SIRPB2, DEGS2, SCGN, ROBO4, SIGLECL1, IZUMO3, SDR9C7, SLC46A2, BSND, TXNDC2, AKR1C2,
TMEM275, TNNI1, OR1I1, LILRB3, FNDC11, PSCA, TTLL8, FABP12, ACVRL1, NUDT18, FAM240A, TMEM128, COL15A1, WNT8B, SPINK14, LRRC8C-DT, ARRDC5, TNS4, FNDC7, CFAP276, TNIP3, ARSF, GFI1, C11orf87, NRROS,
INSYN1, KBTBD13, PTGER2, POSTN, TBC1D3L, LRRC72, ST6GALNAC2, ST6GALNAC1, FAM131C, CDSN, EXOC3L4, SPDYC, SLC12A3, MIP, GBP7, LTB4R2, ZNF681, PDF, PDC, C10orf53, SPATA25, BHLHE41, PRDM6, MLANA, SYT15,
IL16, PRG4, OVOL3, OR2A14, MEOX1, XPNPEP2, TMEM212, FAM187B, TTLL13, FOLR1, EPOP, SLFN11, ZACN, BCAR3, FAM167A, COL19A1, SYCP2, DSG1, TRIM60, CCDC17, TFPI, SCPPPQ1, RHOXF2, SLFN14, RGS9BP,
ANGPTL8, ALPG, ESRRG, LST1, PCDHGB5, FNDC8, CCL27, TMEM132E, GAGE10, CERKL, SYNE3, S100Z, C1orf105, GCOM1, MSMP, P2RX7, KCNA7, AMER3, AMER2, PLGLB1, MC5R, GPRC6A, NTSR2, CALML6, PRSS55,
CIDEA, GNG8, NOX1, ORM1, ITGA8, CHI3L2, ZCCHC12, CATIP, PRH2, HLA-DQA1, CALR3, SCNN1B, CDH17, PRSS38, PCDHGA2, EMP1, RANBP3L, CDHR5, LYPD5, CTSF, KAZALD1, PLET1, KCNF1, CD52, PENK,
TRIM54, GABRR2, NR5A1, POTEJ, GH2, TMEM132C, STAP1, OR6J1, GNB5, SERPINC1, FLT1, TMEM88, NR4A3, POLG, CFI, VWC2L, BTG2, GALNTL5, GOLGA8T, CD38, SGCA, GPRC5A, SPDEF, IL2RB, SFTA2,
TAS2R19, ALLC, TMPRSS12, NELL1, MMP20, TGM1, BMP5, SLC39A12, TMC2, IFITM10, SLX1B, ABCA4, PADI1, RTP4, CHST10, STEAP1, TMED1, FRMPD4, CKM, WNT2B, WFDC8, EBF2, ARSA, RELN, CSNK2A2,
DCST2, TENT5C, CABLES2, PIK3R3, FBXO36, PRMT3, ADSS2, MITF, FOXI3, TCL1A, CDR2, AARD, SPICE1, ADIPOR1, CTNS, TIAM2, DTNBP1, ROCK1, CA8, CCNQ, PHYHD1, APH1B, ARHGAP1, PHLPP1, CACNG7,
PTPRM, MAP3K10, RAB3D, DGKQ, SLC27A4, CLPP, PSMD10, CAVIN1, ERI2, LMNB2, TACR1, UBE2A, PGAP1, KLF7, PRKCA, ZRANB3, ALDH2

Decreased expression (116):
UNC119, CD4, CCNP, DEFB131B, PPIL6, ZBTB39, GSG1, RGL4, FBLN7, SNAP25, PCGF2, TMEM121, DYNLT2, CHD5, CHRNB2, CD96, RNASEL, VKORC1, CD37, XKR9, LRRC55, TMEM100, CPLANE2, SEPTIN5, GET1,
MYH6, H4C14, GDF5, IRF4, IFIT1, DDX49, IL4I1, DPEP1, C8orf48, ATG14, MMRN2, ZBBX, JUN, ALAS2, PIK3IP1, ANKRD61, SCX, KCNK1, ZNF292, AP4M1, PCDHA13, LAG3, TNS2, CCDC170, PTPMT1,
ANXA9, PRDX1, CA12, TINCR, JOSD1, SLC27A3, ASAP3, ATP4A, HDDC2, KDELR2, ARHGAP4, ABCD3, LEKR1, PTER, TRIM14, THOC2, ZNF281, CRY1, CLNS1A, TRIM35, ZNF773, CDC26, TELO2, FAM117B, FAAP20,
PNKP, UBE2G1, ANO7, SMAGP, ORC5, TUBA1A, ECHDC2, MSH4, RSU1, HSD17B4, MAFK, UPRT, PPP1R36, OCIAD2, ZBTB33, HMGCL, ZNFX1, NDUFA8, NAP1L5, CCDC175, GAS1, CCND1, DOK1, PIGQ, RGS20,
TMEM184C, FAM228B, CSPP1, GATD3, TAF1C, ARHGEF37, ZNF23, ATF7IP2, SIGMAR1, SEC11A, C21orf58, PUDP, PTPRS, SNX3, CA2, MRPL49
